Organism: Homo sapiens
Source: Harmonizome dataset LINCS L1000 CMAP Signatures of Differentially Expressed Genes for Small Molecules
Set type: small molecule perturbation
Association: gene-small molecule associations by differential expression of gene following small molecule perturbation
Measurement: gene expression by L1000 assay

Increased expression (69):
1060P11.3, AARS1, ACACA, ACAT2, ACLY, ACSL3, ANXA5, ASNS, ATF4, ATP6AP1, CDKN1A, CHRDL1, CLIC4, CYP1B1, CYP51A1, DDIT3, DDIT4, DHCR24, DHCR7, EBP, ELOVL6, ERG28, FADS1, FADS2, FDFT1,
FDPS, FOLH1, G6PD, HERPUD1, HMGCR, HMGCS1, HSD17B7, IDI1, INSIG1, JPT2, LDLR, LPIN1, LSS, MICA, MSMO1, MTHFD2, NEFL, NPC1, NPY, NPY1R, NSDHL, NUPR1, PHGDH, PLCB1, PMEPA1,
PRKCH, RDH11, SC5D, SCD, SERPINA1, SLC2A6, SLC35F2, SLC38A1, SLC7A11, SNCA, SQLE, TM7SF2, TMEM97, TNFAIP6, TNFSF10, TSC22D3, TSPAN13, XBP1, ZBTB18

Decreased expression (19):
PDGFRA, UGDH, RHOBTB3, S100A8, RGCC, LCN2, HSPA8, CA2, CEBPA, CGA, CCNE2, IGFBP3, HEY1, S100P, A2M, SERPINB4, BPI, ARG1, EFEMP1

Gene list: BRD-A22032524_AMLODIPINE BESYLATE_VCAP_6.0_h_10.0_um
